ADPRS
Homo sapiens, Harmonizome dataset CM4AI KOLF21J CRISPRi Gene Perturbation Atlas

ADP-ribosylserine hydrolase (NCBI Entrez Gene Database, 54936)

Set type: gene perturbation
Association: gene-gene perturbation associations by differential expression of gene A following perturbation of gene B
Measurement: gene expression by RNA-seq

Increased expression (279):
BHLHE41 PRR15L GDPD3 LEP NPB ZMYND12 DNAJC5G GYS2 FAM9B LVRN PLEK2 HCLS1 DPEP1 CCDC152 CNGA4 KCNK7 ZNF132 GOLGA6B GJA4 FITM1 IZUMO1 AZU1 SLC9A2 CCR8 ZBED6
LOC124900192 TSPAN16 TAPBPL PCDHGA9 PON3 TNS4 ADAM20 LGALS2 MYO1A SPATA22 HSF4 PAPOLB PADI1 ZNF556 GRIN2C MUC20 GMFG CD68 ELOB ELOVL3 TAS2R46 PITX2 MEIG1 OTOA UNC93A
DEFB108B PANO1 FOXG1 YIPF7 ARSH NR4A3 BOLA2 CLNK ACER1 SERPINC1 OR4D9 IRX4 NOTUM S100B SAA4 C7 TAS2R3 OOSP1 TMPRSS11F C19orf67 CD93 PDE6A TXLNB PVRIG ATP13A5
LIPC GJD2 OVOL1 SLC12A3 MYOT GLP2R C1QL2 PRRT4 TVP23B PCDHA8 PARP3 SLC6A1 LYVE1 FETUB SCNN1G SYT15 PTPRC OR7D2 FAM221B TRPV6 HAS1 TBX15 TM4SF20 TCHH MYO18B
ZNF492 SACK1C SLC46A2 NANOS3 TXNDC8 DLK2 PON1 PGBDF GSG1 CLDN34 TMEM238L ENTPD8 OR52K1 COMP IL1A PATE4 CATIP NPIPA6 TEX50 CLEC4E TRADD FAM177B CDC20B CXCR6 CDHR5
ZNF547 GARIN1A GOLGA6A C2CD4B WFDC8 TMEM204 DNAAF1 CIMIP4 SVOP MSMP FAIM2 DMRTB1 POU4F1 RIN1 ADCY4 LRRN4 KIDINS220 SLC17A6 LY6G6D DCN DCT PTPN22 SPEF1 ZNF843 AGAP2
SPHKAP ADGRD1 CTRB1 LOC107986837 SEL1L2 FCER1G CEBPE PMP2 TMIGD3 IL12A ANKRD62 GABRD KRT17 ERMN TTBK1 CABP7 TBC1D26 PLGLB2 NUTM2A GMCL2 CCDC198 LRRC38 TSKS LRRC31 FGF17
AMER2 EPO GPRASP3 CCL25 RBMXL3 KCNK3 SPATA46 ZNF541 RFX2 MAPK8IP3 RAC2 MPIG6B B4GALT1 TMEM201 MEIOC SIT1 STX1B CLIP2 NARS1 RAB11FIP3 HK2 RNF180 CDC27 PCNA RRS1
SNX25 RGL3 LUC7L GABRG2 UBE2L5 PPP1R27 STOML1 GPD1L CC2D2B PURA CTNNBL1 TRNT1 RPLP1 XRCC2 PLA2G7 IQCB1 PWWP3B YPEL2 ARHGAP8 SDR42E2 SYN1 VN1R1 MOGS PLPPR3 ZC3H13
ZNF333 RPL32 RIOK2 CAD EIF2B4 SH3YL1 KIAA1191 TMEM87B CCDC24 UBR2 EDRF1 ABLIM3 MRPS5 GPX2 PLA2G10 TMEM184A MAP3K4-AS1 ART3 GGN TAS2R30 CTHRC1 B3GALT2 TCF24 TRAPPC3 STX1A
ZFR2 LRRC4B POU2F1 SLC67A1 OTOGL POLR3E CIAO1 SFXN2 RYR1 NDUFB9 RALA TSPAN9 PRRC2B BTBD10 WDR49 ZNF700 UFL1 TRIM71 PPP1R10 FRAT1 TMEM171 RBM6 IBTK PGGHG TOMM7
MEGF9 RNF5 GNAI1 ST8SIA3

Decreased expression (133):
- HYCC2 (hyccin PI4KA lipid kinase complex subunit 2)
- RND1 (Rho family GTPase 1)
- MAFB (MAF bZIP transcription factor B)
- EFNA4 (ephrin A4)
- PCDHB4 (protocadherin beta 4)
- MADCAM1 (mucosal vascular addressin cell adhesion molecule 1)
- PPEF1 (protein phosphatase with EF-hand domain 1)
- TNFRSF11B (TNF receptor superfamily member 11b)
- ABCC6 (ATP binding cassette subfamily C member 6)
- GALE (UDP-galactose-4-epimerase)
- TRAPPC9 (trafficking protein particle complex subunit 9)
- QTMAN (queuosine-tRNA mannosyltransferase)
- BORCS5 (BLOC-1 related complex subunit 5)
- LOC105378220
- PCDHA4 (protocadherin alpha 4)
- IL11RA (interleukin 11 receptor subunit alpha)
- LDB3 (LIM domain binding 3)
- NR1I3 (nuclear receptor subfamily 1 group I member 3)
- MMP12 (matrix metallopeptidase 12)
- SLC16A11 (solute carrier family 16 member 11)
- HGF (hepatocyte growth factor)
- FXYD2 (FXYD domain containing ion transport regulator 2)
- MAP1LC3C (microtubule associated protein 1 light chain 3 gamma)
- XKR3 (XK related 3)
- SLC22A1 (solute carrier family 22 member 1)
- PRG4 (proteoglycan 4)
- CRH (corticotropin releasing hormone)
- NOXA1 (NADPH oxidase activator 1)
- CTF1 (cardiotrophin 1)
- CERKL (CERK like autophagy regulator)
- ZGLP1 (zinc finger GATA like protein 1)
- CAMK2B (calcium/calmodulin dependent protein kinase II beta)
- CEL (carboxyl ester lipase)
- NEIL1 (nei like DNA glycosylase 1)
- SSC5D (scavenger receptor cysteine rich family member with 5 domains)
- PCDHAC1 (protocadherin alpha subfamily C, 1)
- LOC124906010 (uncharacterized LOC124906010)
- TSLP (thymic stromal lymphopoietin)
- LRRIQ3 (leucine rich repeats and IQ motif containing 3)
- MAMDC4 (MAM domain containing 4)
- GFY (golgi associated olfactory signaling regulator)
- GLT8D1 (glycosyltransferase 8 domain containing 1)
- TMEM154 (transmembrane protein 154)
- MYO15A (myosin XVA)
- MTMR3 (myotubularin related protein 3)
- FEN1 (flap structure-specific endonuclease 1)
- HPN (hepsin)
- ARMC5 (armadillo repeat containing 5)
- C19orf84 (chromosome 19 open reading frame 84)
- ECH1 (enoyl-CoA hydratase 1)
- ALX3 (ALX homeobox 3)
- ZSCAN9 (zinc finger and SCAN domain containing 9)
- RTCA (RNA 3'-terminal phosphate cyclase)
- C2orf76 (chromosome 2 open reading frame 76)
- PPFIBP2 (PPFIB scaffold protein 2)
- FSBP (fibrinogen silencer binding protein)
- TROAP (trophinin associated protein)
- LIPG (lipase G, endothelial type)
- NPAS3 (neuronal PAS domain protein 3)
- HSPE1 (heat shock protein family E (Hsp10) member 1)
- CUL5 (cullin 5)
- HHAT (hedgehog acyltransferase)
- MEP1B (meprin A subunit beta)
- TNMD (tenomodulin)
- ZNF599 (zinc finger protein 599)
- LRRC39 (leucine rich repeat containing 39)
- ACADM (acyl-CoA dehydrogenase medium chain)
- AQP5 (aquaporin 5)
- MYH11 (myosin heavy chain 11)
- MRTFA (myocardin related transcription factor A)
- ERICH5 (glutamate rich 5)
- LXN (latexin)
- CFAP36 (cilia and flagella associated protein 36)
- CDC42 (cell division cycle 42)
- ELOVL4 (ELOVL fatty acid elongase 4)
- RP2 (RP2 activator of ARL3 GTPase)
- CAPN15 (calpain 15)
- ALG1 (ALG1 chitobiosyldiphosphodolichol beta-mannosyltransferase)
- CFD (complement factor D)
- NEURL2 (neuralized E3 ubiquitin protein ligase 2)
- TRIM23 (tripartite motif containing 23)
- ZNF181 (zinc finger protein 181)
- DNAAF3 (dynein axonemal assembly factor 3)
- MBD2 (methyl-CpG binding domain protein 2)
- RPL23A (ribosomal protein L23a)
- RHPN2 (rhophilin Rho GTPase binding protein 2)
- SLC25A26 (solute carrier family 25 member 26)
- HMOX1 (heme oxygenase 1)
- PSMB8 (proteasome 20S subunit beta 8)
- TXNDC15 (thioredoxin domain containing 15)
- DLGAP1 (DLG associated protein 1)
- PLCG1 (phospholipase C gamma 1)
- ALKBH6 (alkB homolog 6, nucleotide demethylase)
- ZCCHC10 (zinc finger CCHC-type containing 10)
- PEX11B (peroxisomal biogenesis factor 11 beta)
- RCN2 (reticulocalbin 2)
- ZNF23 (zinc finger protein 23)
- ASAP3 (ArfGAP with SH3 domain, ankyrin repeat and PH domain 3)
- TMEM38A (transmembrane protein 38A)
- CCDC92 (coiled-coil domain containing 92)
- PLEKHG4 (pleckstrin homology and RhoGEF domain containing G4)
- GJC3 (gap junction protein gamma 3)
- GPM6B (glycoprotein M6B)
- VDAC1 (voltage dependent anion channel 1)
- ARID3A (AT-rich interaction domain 3A)
- ATP6V1C1 (ATPase H+ transporting V1 subunit C1)
- FILIP1 (filamin A interacting protein 1)
- SENP8 (SUMO peptidase family member, NEDD8 specific)
- KDM5C (lysine demethylase 5C)
- NADK (NAD kinase)
- DCAF17 (DDB1 and CUL4 associated factor 17)
- ZNF468 (zinc finger protein 468)
- ZNF699 (zinc finger protein 699)
- CCL2 (C-C motif chemokine ligand 2)
- MAST4 (microtubule associated serine/threonine kinase family member 4)
- RHBDL1 (rhomboid like 1)
- CDCA3 (cell division cycle associated 3)
- GNG3 (G protein subunit gamma 3)
- PCNX2 (pecanex 2)
- SAMHD1 (SAM and HD domain containing deoxynucleoside triphosphate triphosphohydrolase 1)
- SH2D2A (SH2 domain containing 2A)
- PEX1 (peroxisomal biogenesis factor 1)
- TMSB15A (thymosin beta 15A)
- MYO9B (myosin IXB)
- HTR1F (5-hydroxytryptamine receptor 1F)
- DIMT1 (DIM1 rRNA methyltransferase and ribosome maturation factor)
- YTHDC2 (YTH N6-methyladenosine RNA binding protein C2)
- TGS1 (trimethylguanosine synthase 1)
- TGFBI (transforming growth factor beta induced)
- ISOC1 (isochorismatase domain containing 1)
- RBM11 (RNA binding motif protein 11)
- P2RY1 (purinergic receptor P2Y1)
- MRPS27 (mitochondrial ribosomal protein S27)
